Gemcitabine Plus Anti-Lif Neutralizing GSE99187 1
Mus musculus, Enrichr library RNAseq Automatic GEO Signatures Mouse

Study: GSE99187
Set type: genes differentially expressed between conditions of a GEO RNA-seq study

Up-regulated or higher (250):
1500011B03Rik 2810408A11Rik 9030619P08Rik Abcd3 Acp3 Acsbg1 Acsl6 Adamts14 Add2 Adgra3 Adgrg2 Adgrl2 Agbl3 Akap12 Akr1b7 Akr1b8 Aldh1a7 Ankrd13b Ankrd50 Ankrd54 Aox3 Apol7a Por Arhgef16 Atg9b
Atp2c2 Auts2 Avpi1 Azin2 Baiap2l1 Bbln Bicdl1 Bok Btn1a1 Cacnb3 Calr3 Camsap3 Capn5 Card14 Cblc Ccdc120 Ccdc68 Cd109 Cd151 Cdc42ep5 Cdh6 Cdk5r2 Cdkl3 Chmp4c Cilk1
Clcn2 Cldn3 Cldn4 Cnksr1 Cpa4 Ctla2a Ctse Ctxn1 Cul7 Cwh43 Cyp2j6 D930048N14Rik Ddx19a Dip2a Dsc2 Dsg2 Dsp Dusp28 Dusp9 E030018B13Rik Eci2 Efna1 Efna4 Elmo3 Elovl2
Erbb3 Esrp1 Esrp2 F3 Fam107a Fam177a2 Fbxo21 Fgfrl1 Fjx1 Fndc10 Gdpd1 Ggact Gm10643 Gnpda2 Gpc1 Gpnmb Grik5 Gsto1 Hdgf Hip1r Hoga1 Hook1 Hook2 Hspa2 Hspb6
Icmt Ifnlr1 Il18rap Inha Ippk Itgb6 Kcnk1 Kdsr Klc3 Klhl2 Krt18 Krt19 Krt20 Krt8 Lamb3 Lamc2 Lancl3 Las1l Lims2 Llgl2 Lmntd2 Lrfn4 Ltbp1 Ltbp4 Ly6c1
Maco1 Mal Map3k9 Map7 Mapk12 Mapk8 Mapt Mast1 Mboat1 Mboat2 Mchr1 Mecom Mettl27 Mex3a Micall1 Mmp11 Mpzl2 Mrgpre Msantd3 Mtfr1l Myo5c Myrf Ncam1 Nck2 Ncs1
Ndrg2 Nhsl3 Nipal1 Notch4 Npdc1 Nptx1 Nradd Nrg4 Obp2a Pabpc1l Pacsin3 Pafah1b3 Paqr5 Pcgf2 Per2 Per3 Perm1 Perp Pkp3 Plekhd1 Plekhg2 Plin4 Pllp Plpp2 Pnpla2
Ppp2cb Prnp Proc Prrg4 Prss22 Prss8 Prxl2a Ptk7 Rab15 Rassf6 Rbm3 Rbpms Rcan3 Rdh13 Rhbdf1 Rnf157 Rorc Rtca Rtkn Rundc3a Rusc1 Sack1h Samd14 Sccpdh Scnn1a
Sdc1 Sgcb Sgsm3 Sh2d5 Sh3yl1 Shroom2 Slc25a24 Slc26a8 Slc44a3 Slc6a9 Slc75a1 Sox13 Sphk1 Sptb Srgap1 Taf4b Tbc1d2 Tead3 Tef Tgfb1i1 Thap12 Tmeff1 Tmem102 Tmem117 Tmem150a
Tmem63b Tmem9 Tnfrsf23 Tnk1 Tomm20 Trip6 Trp53bp2 Trpm4 Ttc9 Tubb2b Tuft1 Ube2e2 Ublcp1 Ubtd2 Usp43 Usp53 Usp6nl Uxs1 Vcl Vldlr Wipi1 Wnt7a Xrcc5 Zbtb47 Zfp618

Down-regulated or lower (250):
Fap, Pilrb2, Tm6sf1, Lyn, Camta2, Tbkbp1, Cd83, Gpr35, Hcls1, Lyz2, Bst2, Clta, Rgs10, Hck, Zup1, Ifnar2, Cd209b, Plcl1, Lst1, Ifi30, Adcy7, Tlr1, Slc16a7, Prkcd, Spidr,
B2m, Gpsm3, Bcl2a1b, Evi2a, Erap1, Adgre1, Pola1, Aif1, Nlrp1b, Dalrd3, Pde2a, Cers6, Opn3, Arsb, Hnrnpc, Sting1, Tmem273, Rac2, Fgl2, Xlr4c, Cx3cr1, Ostc, Ccdc88b, Prune2, Nxpe5,
Gpr132, Clec4n, Ccr2, Rhoh, Ccdc163, Slc7a7, Rapsn, Tbc1d8, Ankfy1, Csk, Ctsc, Trp53, Entpd1, Chst7, Cd48, Phf11b, Adgrv1, Rnpep, Tlr5, Myo1f, Wdfy2, Canx, Ms4a7, Lacc1, Unc93b1,
Ikbke, Ly86, Rasal3, A630001G21Rik, Cst3, Cd209f, Czib, Gpr34, Prex1, Cfp, Gmip, Treml6, Tsga10, Gusb, Cd86, Itga9, Pld4, Sash3, Tma7, Zfp511, Htt, Uba7, Pea15a, BC035044, Il27ra,
Wdfy4, Asgr2, Sipa1, Nagpa, Srgap2, Psmb9, Rgs5, Arrb2, Cd300lb, Hrh2, Hexa, Epsti1, Ccr5, Stab1, Josd2, Dock8, Gapt, Ebi3, Plxdc2, Magt1, Was, Slc25a45, Ptpn7, Fcer2a, Ckb,
Trim65, Mrps21, Plxna4, Arrb1, Slc13a3, Gm12696, Uros, Fnbp1, Ntpcr, Mob1a, Irf5, Fyb1, Il21r, Psme1, Gas7, Arhgap30, Try4, Lman2l, Lpcat2, Mtr, Plcg2, Ctsz, Fgd2, Vav3, Gamt,
H2-Q5, Lyz1, Eng, Ggt5, Grap, Dpp7, Ccl12, Phf11d, P2ry6, Csf1r, Ms4a14, Blnk, Gatm, Itgb5, Crlf3, Stat1, Retnla, Rnf150, Tbc1d31, Cd72, Samd1, Swap70, Slc8a1, Apold1, Lcp1,
Abcg3, Bin1, Smchd1, Ccdc93, Uggt1, Psme2b, Btnl2, Tnfsf8, Tpp1, Twf2, Asah2, Il10, Rbpj, Rp2, Rnaset2a, Trps1, Ap1b1, Cyth4, Acaa1a, Ptprc, H2-Q7, Plekho1, Bin2, Olfm1, Fcgr1,
Mtcl2, Themis2, Trim30a, AB124611, Erp29, Tmsb4x, Tap2, Psd3, Tspan31, U2af1l4, Tmem229b, Tnfaip8, Plbd1, Slc2a6, Slfn9, Taf15, Tagap, Exoc3, Pilra, Pid1, Tmem50b, Adam17, Pilrb1, Fcrl2, Tnfsf10,
Cnpy3, B4galt4, Bcl2a1a, Snx20, Arl5c, Psmb10, Sp110, Dclre1c, Ms4a4c, Hpgds, Acvrl1, Cgas, Il2rg, Arhgap4, Slc29a3, Cotl1, Psmb8, Gbp3, Ppfia4, Oas1a, Pvrig, Tbxas1, Snx3, Ptpn6, Anxa5
